Set: K562 WP1066 100NM 24H
Species: Homo sapiens
Database: Enrichr library Sciplex Drug Perturbation Signatures 2025
Set type: genes differentially expressed after treatment with a drug or compound
Resource: https://jaspar.elixir.no/

Up-regulated or higher (499):
AARS1 ABCA3 ABCB1 ABCC1 ABCC4 ABHD12 ACER3 ACIN1 ACTR2 ACTR3C ACVR1 ADAMTS14 ADGRB3 AFDN AFG2A AGAP1 AGO3 AHCYL2 AKR1C1 ALDH1A2 AMBRA1 ANK1 ANK3 ANO10 ANTXR2
ANXA1 ANXA11 AP1G1 AP3M1 ARHGAP6 ARHGEF11 ARHGEF12 ARHGEF2 ARID1B ARIH2 ARMH3 ARRB1 ASH1L ASXL2 ATE1 ATF7IP ATIC ATL2 ATP1B1 ATXN2 B3GALNT2 BAG2 BAG4 BCLAF1 BICD1
BID BIRC6 BMP2K BNIP2 BRD10 BRIP1 BTBD9 CAB39 CACUL1 CALCOCO2 CAMKK2 CAMKMT CBR4 CCDC66 CCT5 CD46 CD58 CDC23 CDC25C CDC42BPA CENPP CEP192 CFAP44 CFDP1 CFH
CHAF1A CLASP1 CLIP1 CLSPN CLSTN1 CMC2 CMIP CMPK1 CMSS1 CNOT2 CNOT4 CNOT6 COP1 COQ9 COX7A2 CPED1 CPQ CPSF4 CREBBP CRTAC1 CRTC3 CSNK1G2 CTCFL CUX1 CXXC5
DARS1 DCBLD2 DDI2 DENND4C DHX30 DIAPH1 DMD DNA2 DNAAF9 DNM1 DOCK2 DOCK8 DYNC1H1 DYNC1LI1 EEF2K EIF2AK3 EIF4E EIF4G3 EIF5B EPB41L2 EPHB4 EPN2 ERBIN ERC1 ERC2
ERCC1 ERI1 ERRFI1 EXOSC5 EXT1 EYA3 EZR FAF1 FAM133B FAM135A FAM13A FAM184A FAM193A FAM20B FAM222B FBXO11 FBXO42 FBXW7 FLNB FLOT2 FNBP1 FNDC3B FOSL1 FOXK1 FUCA2
GABRG3 GALNT11 GALNTL6 GATA1 GATAD2B GFPT1 GGA1 GMEB1 GOSR1 GPBP1L1 GPC5 GPR75-ASB3 GTF2IRD1 GYPE GYS1 HBZ HCFC1 HECTD4 HERC1 HIBCH HMG20A HMGN1 HNRNPA1 HOOK2 HP1BP3
HPS4 HS3ST3A1 HYCC1 IARS1 ICMT INPP5B INTS1 INTS4 INTS6L INVS IP6K1 IPO9 ITFG1 JARID2 KAT6A KDELR2 KIAA1328 KIDINS220 KIF13A KIF5B KLHDC10 KPNA6 L3MBTL1 LDHC LINS1
LPGAT1 LRCH3 LRRC40 LRRC4B LSM8 LTBP1 MACC1 MACF1 MAGOHB MAML2 MAN1A1 MAP2K2 MAP2K4 MAP4K3 MAP4K5 MAPK1 MAPK14 MAPKAP1 MAPRE2 MARCHF6 MARK2 MAST2 MBD5 MBOAT2 MDM4
MED13 MED15 MED23 MEF2C MEGF9 MEIOB MEIS2 METAP1 METTL9 MFSD11 MFSD2B MICAL2 MICU1 MKRN1 MLLT10 MMS22L MPHOSPH10 MRTFA MTDH MTF2 MTHFD1 MTHFD1L MTHFR MTX2 MVD
MYO18B MYO9A MZT2A N4BP2L2 NAA25 NAP1L1 NAP1L4 NAPG NBAS NCAPG2 NCLN NCOA1 NCOA6 NEK1 NELFCD NFAT5 NFATC2IP NFATC3 NFE2L2 NHSL3 NKTR NLK NME7 NMU NOP58
NPLOC4 NPRL3 NRDC NSD1 NSD3 NSUN2 NSUN4 OCRL OGDH OR2AT4 ORAI2 P2RX1 PARD3B PARP1 PBRM1 PCDH9 PCM1 PCNT PDE4D PDE8A PDSS2 PEAK1 PHF20L1 PHF21A PHIP
PHKB PHLPP1 PHTF1 PIBF1 PICALM PIK3CA PIK3CB PIP4K2A PKNOX1 PLCD1 PLEKHA4 PLEKHA5 POFUT3 POLA2 PPM1F PPP1R12B PPP2CB PPP2R5C PPP6R3 PRELID2 PRIM2 PRKCA PRKCQ PRP4K PRPF40B
PRRC2B PRSS2 PSMD4 PSPC1 PTEN PTGES2 PTK2 PTK2B PTPN18 PUS1 QKI R3HCC1L RAB10 RAB28 RAB3GAP2 RAB7A RABGAP1L RAI1 RALY RANBP9 RAP1B RBBP6 RBL1 RCOR1 RCSD1
RDH13 RERE REV1 RIPOR3 RNF138 RNF168 RNF170 RNFT2 RORA RSRP1 RUFY2 SAFB SAMD4A SAMD8 SAMTOR SARS2 SENP5 SEPTIN6 SERGEF SFTPA2 SGMS1 SH3KBP1 SIMC1 SIPA1L3 SIRAL2
SKA2 SLC11A2 SLC25A13 SLC25A15 SLC25A17 SLC25A21 SLC30A5 SLC30A6 SLC36A4 SLC39A11 SLC44A5 SLC5A3 SLC6A6 SLCO2B1 SMAD5 SMARCC1 SMNDC1 SNRPD2 SNX9 SOS1 SPATS2 SPC24 SRPK2 SRRM2 SSBP2
SSH2 ST3GAL2 STAM2 STAT6 STIL STIM1 STK40 STRBP STX3 STXBP5 SUPT3H SUSD1 TASOR2 TAX1BP1 TBC1D14 TBC1D22B TBC1D4 TBC1D5 TBL1X TBX19 TENM1 TESK2 TEX10 TEX9 TIAM2
TJP1 TLN1 TMED10 TMEM164 TMEM181 TMF1 TNIP1 TP53BP1 TPI1 TPX2 TRIP12 TRNT1 TRPM3 TSEN2 TTBK2 TTC27 TUT4 TXK TXNRD1 UBA6 UBAC1 UBAC2 UBAP1 UBE2E1 UBE2R2
UBN2 UBR5 UBXN7 UEVLD UFD1 UHRF2 USP1 USP15 USP34 USP42 USP54 USP6NL VPS13B VPS26C VPS53 VRK3 WDR26 WHRN WT1 WWP2 XPO1 XPO5 XPR1 XRRA1 YEATS2
YIF1B ZBTB44 ZC3HAV1 ZCCHC7 ZDHHC17 ZDHHC20 ZDHHC5 ZFAND6 ZFP64 ZFPM2 ZFR ZHX3 ZMYND8 ZNF367 ZNF440 ZNF445 ZNF451 ZNF638 ZNF654 ZNF736 ZNF804B ZNRF3 ZRANB2 ZYG11B

Down-regulated or lower (500):
AAK1 ABHD3 ABL1 ACACA ACBD6 ACSL4 ACTN4 ADAMTS3 ADARB1 ADCY7 ADD3 ADGRV1 ADIPOR2 AFF4 AGPAT4 AHNAK AKAP11 ALMS1 ANAPC5 ANGPT1 ANKS1A ANP32B ARHGAP12 ARHGAP18 ARHGAP21
ARID3B ARL15 ARL8B ASAP1 ASCC3 ASPM ATF5 ATP13A3 ATXN2L ATXN7L1 AXIN1 BAZ1B BAZ2B BCAS3 BCAT1 BCL2L1 BCOR BLVRB BMAL2 BNIP3L BRAF BRD2 BRD4 BSG BTBD7
BZW2 CALR CALU CANX CAP1 CAPZA1 CAPZB CAVIN1 CBFA2T2 CBX5 CCAR1 CCDC6 CCNA2 CCNI CCNL2 CCT7 CD151 CD81 CDC14A CDK12 CDK13 CDK6 CELF1 CELF2 CENPF
CENPI CEP170 CEP350 CEP57L1 CHCHD3 CHCHD6 CHD1 CHD4 CLTC CLTCL1 CNKSR3 CNST CNTNAP2 COPA COTL1 COX4I1 COX8A CREB3L2 CREG1 CRPPA CSDE1 CSE1L CSTPP1 CTBP2 CTCF
CTR9 CTSD CYB561 CYB5R4 CYP20A1 DCAF10 DCAF12 DDX10 DDX39B DDX50 DDX54 DDX56 DEK DENND5A DIAPH3 DLGAP4 DMTF1 DNAH14 DNAJC2 DNAJC5 DNAJC6 DNAJC9 DNM1L DNMT1 DOCK11
DPP8 DSCAM DSG2 DST DUT DYNC2I1 DYNLL1 DYRK1A ECM1 ECPAS EEF1A1 EEF1D EEF2 EEFSEC EIF1 EIF2AK1 EIF2S3 EIF3A EIF3B ELOF1 ELOVL5 ELP6 EML2 EMSY ENO1
ENPP3 EPB41 EPC2 EPRS1 ERICH1 ESYT1 ESYT2 EVI5 EXOC2 EXOC4 FAM120B FAM178B FASN FASTKD1 FBXL13 FBXO28 FBXW11 FGF13 FHIT FKBP3 FLNA FOXK2 FOXO3 FTL FTO
FXR1 G3BP1 GAD1 GAPDH GATAD2A GDA GDI2 GFOD1 GFOD2 GLE1 GLUL GLYR1 GMDS GMPS GNL2 GNPAT GON4L GPATCH4 GPCPD1 GRB2 GULP1 H2AZ2 H3-3B HEATR1 HECTD1
HELLS HLTF HMGXB3 HNRNPA2B1 HNRNPC HNRNPK HNRNPU HPS1 HSP90AA1 HSP90AB1 HSP90B1 HSPA9 HSPD1 IDI1 IGF1R IGF2BP1 IMMP2L INSIG1 IQCB1 ITGB1 ITPRIP JMJD1C KARS1 KDM5A KHSRP
KIAA0319L KIF14 KIF1B KIF20B KLHDC4 KMT2A KMT2C KNTC1 KPNB1 KRIT1 KRT8 KTN1 LARS1 LATS1 LBR LIMD1 LMNB1 LRG1 LRPPRC LRRC8B LTAP1 LTBP4 LUC7L LUZP1 LYRM4
MAGT1 MAN1A2 MAP1B MAPK8 MARK4 MCAM MCM4 MDN1 MED13L MLEC MND1 MPHOSPH9 MPZ MRPL13 MRPL42 MRPS16 MRPS18B MRPS27 MTR MTRES1 MUSK MYCBP2 MYO1D MYO3B NAE1
NAV1 NCAPD2 NCKAP1 NCKAP1L NDFIP1 NDUFAF6 NFIA NFX1 NIBAN1 NNT NOC2L NOL10 NPC1 NPM1 NQO2 NT5C2 NUP107 NUP214 NUP98 OLA1 OPA3 OSBPL9 OXNAD1 PA2G4 PABPC1
PANK3 PARK7 PARN PDIA3 PDIA6 PHACTR4 PHF14 PHGDH PIK3C3 PITPNA PKM PLIN3 PLIN4 PMEPA1 POFUT1 POLR3A POT1 PPIB PPM1E PPP1CA PPP4R3B PRKAR2A PRKAR2B PRKCI PRKCSH
PRKRIP1 PROC PRR14L PRRC2C PSMB7 PTPRA PTPRB PUS7 PUS7L R3HDM1 RAB1A RAB27B RAB31 RAB3GAP1 RANBP1 RAP1A RBBP4 RBM3 RBMX RC3H1 RC3H2 REST RFESD RFX3 RHOA
RHOT1 RIOK3 RNF157 RNF24 RNF38 RNGTT ROCK2 RPL18 RPL29 RPL3 RPL34 RPL8 RPLP1 RPS15 RPS17 RPS2 RPS24 RPS25 RPS3 RPS5 RPS8 RYBP SAMSN1 SBF2 SCAF11
SCAF4 SCAF8 SCAI SCG3 SCLT1 SEC63 SEMA4B SENP6 SENP7 SETD5 SETX SFXN1 SHLD2 SIK2 SIPA1L1 SLC1A5 SLC20A2 SLC25A3 SLC25A37 SLC2A3 SLC35F5 SLC38A1 SLC6A8 SLC7A1 SLC7A6
SLF2 SLTM SMCHD1 SMYD3 SNAP29 SNX25 SOX5 SPATS2L SPG11 SPOP SPPL3 SPTBN1 SRGAP2 SRSF10 SSB SSR3 ST6GAL1 STAT5B STAU1 STIP1 STMN1 STX5 STXBP4 SUMF2 TAC4
TAF1D TANC2 TAOK3 TBC1D22A TBCD TBL1XR1 TCF12 TENT2 TFDP2 TGFB1 THADA TLK1 TM9SF4 TMCC1 TNPO3 TOGARAM1 TOP6BL TPD52L2 TPM4 TPST2 TRAP1 TRAPPC8 TRIM24 TRIM37 TRIM56
TRMT1L TRPC4AP TRPM7 TSLIG1 TTC3 TTC7B TTF1 TTLL10 TXNDC11 TXNL4A UBAP2 UBE3D UBTF UCK2 UPF3B USP25 USP33 USP36 USP37 USP47 USP48 UTRN UXT VAC14 VCL
VDAC2 VIM VOPP1 VPS13A VPS13D VPS8 VWDE WARS1 WDFY2 WDPCP WDR12 WDR33 WNK1 WRN XRCC2 YBX1 YES1 YTHDC2 YWHAZ ZC3H7A ZEB2 ZMYM2 ZNF148 ZNF346 ZNF644
